Organism: Homo sapiens
Source: Harmonizome dataset LINCS L1000 CMAP CRISPR Knockout Consensus Signatures
Set type: gene perturbation
Association: gene-gene associations by differential expression of gene A following perturbation of gene B
Measurement: gene expression by L1000 assay

Increased expression (250):
KRT7, GRB7, EIF5A, AKAP12, CLU, CA2, IRS2, CHP1, NEAT1, CD14, NPIPB3, NRCAM, CDKN1A, NFATC3, PCDH9, COG7, SLC23A2, KLF9, F3, CP, SIK1, CYB5R2, XIC, PLK2, MGLL,
TFRC, PLXNB2, IL17RB, RTN2, HSPA1A, DUSP1, EHHADH, CRP, KRT23, NPTX2, DNAJA3, CFH, FGA, MT1X, GPM6B, BLNK, FN1, RB1, TBC1D8, PEG3, ZNF589, SMC1A, ARHGAP29, CD36, ASPH,
RND3, AGTR1, SIRPA, CAST, VTN, CAV2, CANX, PAPSS2, CFHR2, PPP1R3C, MT3, SGK1, GPR37, IKZF1, MBOAT7, AHNAK, MUC5AC, S100A9, SERPINA3, NPAS2, PERP, AZGP1, CNTN1, TSPO, AOX1,
GBA1LP, C5AR1, CDO1, SYT17, EZR, PON2, OAT, WEE1, SOX9, PHLDA1, MNDA, BLTP2, ITIH3, CSRP2, ATF3, PUF60, ADH1B, SERPINB2, IGSF3, LYPD3, NUDC, SGCE, ZIC1, HHEX, PDZD2,
SHC1, APLP1, MT1G, ALB, CYP2E1, DDX3X, GSTA1, KCNK3, FOXC1, MT1H, DMXL2, TRIM29, MAOB, EMP1, SCAND1, C14orf132, PTGER4, FXYD6, FLRT3, BAALC, BTG1, IGF2BP3, BICC1, GLUD2, EIF2S3,
GPX1, ANGPT1, PLP1, FGL1, MT2A, HSD17B2, LOX, SERPINB3, PSCA, CRIP2, ATP2B2, SEMA6A, THBS1, C3, ADH1A, NCALD, MPST, DDX21, MCM2, KYNU, PXDN, TUBB2A, SLC17A5, RPL10, UGT2B4,
CAPRIN2, SCPEP1, HILPDA, L1CAM, SPATS2L, SUPV3L1, CX3CR1, DMD, AHSA1, MT1HL1, HOXB2, RASSF2, HOMER3, PRNP, CYP2C8, SLC38A2, MREG, PCNA, COMT, TCTA, MT1E, GPRC5B, EHD3, INA, PROM1,
CDH2, MVP, HAL, TM4SF4, KLF6, DCN, ITGB4, MIR22HG, GULP1, EPHA2, A2M, GPI, PEG10, SRPX2, FOXD1, APCS, ASGR2, MYO1B, LRRN3, VSIG4, RELN, GPC1, CYP26B1, ATF4, FKBP5,
SOD2, NEFH, KLK6, CD58, ANXA10, PLSCR4, IL13RA1, GNB2, ST13, BEX1, PLCXD1, ARHGAP12, PAH, H1-0, PDAP1, AKR1C2, SLC43A3, GATM, BID, PPP1R15A, ASAP2, IL17RA, TLR5, GAS7, C7,
ORM1, MAT1A, NAB1, HTATIP2, DAB2, WDR13, SEC14L1, SIX2, NDRG2, EREG, GABBR1, ITIH2, BBOX1, TAGLN2, GLA, NRIP3, LOXL2, AKAP9, FAM107A, EIF6, INHBB, ZNF331, CES1, SOX11, MEOX2

Decreased expression (249):
LSM5, CASP10, OLFM4, ESR1, NELL2, JCHAIN, PAK1, IFITM1, NAT1, ABHD4, LGALS13, EIF1AY, AOC1, TFF1, SLC39A8, TFF3, RPS4Y1, CLCA1, DMBT1, TXNDC9, TLCD3A, STC1, LGR5, THAP12, PLAAT4,
CTSZ, MATN2, LAPTM4B, SFRP1, TNFRSF17, ATP10B, PDZK1IP1, MMP7, CCL5, RPS5, NDNF, KDM5D, LEFTY1, DEFA6, DPYSL3, DUOX2, KRCC1, MSX1, PPP1R13B, COXFA4, GNAS, UGT2B17, GPA33, NMU, SVIL,
SCNN1A, CEACAM5, DDX10, SLC7A8, CD48, GREB1, CD96, CDH17, SPINK4, PPA2, NKX2-1, PTP4A3, GCH1, ATP5F1E, ACSL5, CCDC92, TENT5C, DEGS1, SERPINE2, LMNB1, AKAP7, GNLY, SYNJ2, CKAP2, LAMC1,
PLN, KCNJ15, DCK, S100A2, CHKB, RETREG1, CD38, IMPA2, KLRB1, CLEC2B, DEFA5, SCG5, RELB, RPIA, SUB1, TNFAIP8, DACH1, IL13RA2, SMAD7, MMP12, XCL1, PCP4, CCNI, SELENBP1, SLAMF7,
MBIP, FABP1, PODXL, STAT4, TMEM126B, ITK, PSMA2, IL27RA, GSTM3, HOXA11, ACE2, HS2ST1, FBP1, PLS1, NUCKS1, TRH, PITX3, PRR5L, HOXA10, CRYBG1, AGR2, CXCL11, PLPP1, VBP1, SUV39H1,
THYN1, IGFBP2, GATA6, GALNT10, FRZB, ODC1, ZNF140, RPH3AL, NDC80, TPSAB1, AQP3, SERPINA1, G3BP2, CA12, GATA2, MAGEA3, CD2, REG3A, MUC4, DLX5, LMNB2, COL6A2, PIGT, ALDH1A2, SPOP,
TMEM14B, SLC44A4, CHFR, PFDN4, MRPL48, NKG7, CCDC88C, HGSNAT, TMEM38B, GZMA, XK, MYBL1, NSG1, HOXD11, TRAT1, CYTIP, MAPKAPK5, SAR1B, BAG2, AMPD1, MSRB2, SMYD3, GPD1L, SI, RPL35,
CCNC, CASP4, FECH, ALG8, ACP3, POMZP3, WT1, GNG10, ACSM3, CLIC5, SPINK1, OGFOD3, RDH11, F8, BCL2L14, BIN1, CLIC3, WFDC2, AAMDC, PSIP1, DIPK1A, MGP, MYH11, SORD, NVL,
DES, TXN, DCPH1, RPS26, CCNG1, AVL9, GEM, POLE2, APOL2, CTSW, ARPC3, TPRKB, FAM162A, DHX29, PAEP, SNRPG, RNF144A, LRRC19, SIAH2, TMEM106C, COQ2, MMP11, IL2RG, SLC37A4, THOC7,
AMD1, ATRAID, USP7, SOCS1, MEP1A, ESD, RPL35A, STXBP6, SIRT3, OVGP1, SOX17, KLK11, SET, FASTKD3, ASF1A, CLIC2, NOX1, RAB6A, UGT8, IGFBP5, HOXB13, ANK3, CD3D, MAD2L1

Set: CDC25C
cell division cycle 25C. This gene is highly conserved during evolution and it plays a key role in the regulation of cell division. The encoded protein is a tyrosine phosphatase and belongs to the Cdc25 phosphatase family. It directs dephosphorylation of cyclin B-bound CDC2 and triggers entry into mitosis. It is also thought to suppress p53-induced growth arrest. Multiple alternatively spliced transcript variants of this gene have been described, however, the full-length nature of many of them is not known. [provided by RefSeq, Jul 2008] (NCBI Entrez Gene Database, 995)
Link: https://ncbi.nlm.nih.gov/gene/995
